Gene set: Sulfatinib_Hs 766T
Species: Homo sapiens
Database: Harmonizome dataset Tahoe Therapeutics Tahoe 100M Perturbation Atlas
Description: Sulfatinib perturbation in Hs 766T cell line (Tahoe Therapeutics)
Set type: drug perturbation
Association: gene-drug perturbation associations by differential expression of gene following drug perturbation
Measurement: gene expression by RNA-seq

Increased expression (100):
- MTSS1 (MTSS I-BAR domain containing 1)
- MEF2A (myocyte enhancer factor 2A)
- ENO1 (enolase 1)
- TRIO (trio Rho guanine nucleotide exchange factor)
- RAI14 (retinoic acid induced 14)
- KCNMA1 (potassium calcium-activated channel subfamily M alpha 1)
- ASPH (aspartate beta-hydroxylase)
- ITGA6 (integrin subunit alpha 6)
- FLNB (filamin B)
- MSN (moesin)
- RICTOR (RPTOR independent companion of MTOR complex 2)
- CLU (clusterin)
- APLP2 (amyloid beta precursor like protein 2)
- HSP90AB1 (heat shock protein 90 alpha family class B member 1)
- ESYT2 (extended synaptotagmin 2)
- KIAA1217 (KIAA1217)
- FNIP1 (folliculin interacting protein 1)
- PTK2 (protein tyrosine kinase 2)
- MYH9 (myosin heavy chain 9)
- NAMPT (nicotinamide phosphoribosyltransferase)
- SLK (STE20 like kinase)
- KMT2E (lysine methyltransferase 2E (inactive))
- ZNF292 (zinc finger protein 292)
- GOLGA4 (golgin A4)
- TPM3 (tropomyosin 3)
- NPM1 (nucleophosmin 1)
- KDM6A (lysine demethylase 6A)
- PGK1 (phosphoglycerate kinase 1)
- HSP90B1 (heat shock protein 90 beta family member 1)
- NAV2 (neuron navigator 2)
- HNRNPU (heterogeneous nuclear ribonucleoprotein U)
- ITGA2 (integrin subunit alpha 2)
- CEMIP (cell migration inducing hyaluronidase 1)
- TGM2 (transglutaminase 2)
- SULF1 (sulfatase 1)
- MACF1 (microtubule actin crosslinking factor 1)
- MYOF (myoferlin)
- HIVEP3 (HIVEP zinc finger 3)
- DDX17 (DEAD-box helicase 17)
- PRELID2 (PRELI domain containing 2)
- OGA (O-GlcNAcase)
- NCOR2 (nuclear receptor corepressor 2)
- TNIP1 (TNFAIP3 interacting protein 1)
- HERC3 (HECT and RLD domain containing E3 ubiquitin protein ligase 3)
- ST3GAL6 (ST3 beta-galactoside alpha-2,3-sialyltransferase 6)
- PDK3 (pyruvate dehydrogenase kinase 3)
- ERO1A (endoplasmic reticulum oxidoreductase 1 alpha)
- EZR (ezrin)
- PODXL (podocalyxin like)
- CANX (calnexin)
- NRIP1 (nuclear receptor interacting protein 1)
- MYO10 (myosin X)
- CDKN2A (cyclin dependent kinase inhibitor 2A)
- ZMYM2 (zinc finger MYM-type containing 2)
- TOP1 (DNA topoisomerase I)
- ITCH (itchy E3 ubiquitin protein ligase)
- KTN1 (kinectin 1)
- DHRS3 (dehydrogenase/reductase 3)
- DCBLD2 (discoidin, CUB and LCCL domain containing 2)
- ETS1 (ETS proto-oncogene 1, transcription factor)
- TMF1 (TATA element modulatory factor 1)
- SUCO (SUN domain containing ossification factor)
- FUT8 (fucosyltransferase 8)
- UBA6 (ubiquitin like modifier activating enzyme 6)
- FAM13A (family with sequence similarity 13 member A)
- LGR4 (leucine rich repeat containing G protein-coupled receptor 4)
- KRT17 (keratin 17)
- PSD3 (pleckstrin and Sec7 domain containing 3)
- GLS2 (glutaminase 2)
- SH3PXD2A (SH3 and PX domains 2A)
- ADAMTS16 (ADAM metallopeptidase with thrombospondin type 1 motif 16)
- PTMA (prothymosin alpha)
- FHIP1A (FHF complex subunit HOOK interacting protein 1A)
- XPO1 (exportin 1)
- GPRC5A (G protein-coupled receptor class C group 5 member A)
- SLC35F3 (solute carrier family 35 member F3)
- ANLN (anillin, actin binding protein)
- YEATS2 (YEATS domain containing 2)
- AKAP13 (A-kinase anchoring protein 13)
- PTPN1 (protein tyrosine phosphatase non-receptor type 1)
- SLCO4A1 (solute carrier organic anion transporter family member 4A1)
- ANXA5 (annexin A5)
- ARRDC3 (arrestin domain containing 3)
- ECPAS (Ecm29 proteasome adaptor and scaffold)
- BHLHE40 (basic helix-loop-helix family member e40)
- PPFIBP1 (PPFIB scaffold protein 1)
- FNDC3B (fibronectin type III domain containing 3B)
- DIDO1 (death inducer-obliterator 1)
- RNF145 (ring finger protein 145)
- HSD17B2 (hydroxysteroid 17-beta dehydrogenase 2)
- ANXA1 (annexin A1)
- MBNL2 (muscleblind like splicing regulator 2)
- YAP1 (Yes1 associated transcriptional regulator)
- RPL3 (ribosomal protein L3)
- DSTN (destrin, actin depolymerizing factor)
- ANKH (ANKH inorganic pyrophosphate transport regulator)
- RIN2 (Ras and Rab interactor 2)
- HSP90AA1 (heat shock protein 90 alpha family class A member 1)
- KRT6A (keratin 6A)
- PPP4R1 (protein phosphatase 4 regulatory subunit 1)

Decreased expression (100):
- CD55 (CD55 molecule (Cromer blood group))
- GAPDH (glyceraldehyde-3-phosphate dehydrogenase)
- PDLIM5 (PDZ and LIM domain 5)
- TMSB10 (thymosin beta 10)
- S100A10 (S100 calcium binding protein A10)
- INTS6 (integrator complex subunit 6)
- ALCAM (activated leukocyte cell adhesion molecule)
- GNB1 (G protein subunit beta 1)
- RIGI (RNA sensor RIG-I)
- TPT1 (tumor protein, translationally-controlled 1)
- FOXO1 (forkhead box O1)
- PALM2AKAP2 (PALM2 and AKAP2 fusion)
- OSMR (oncostatin M receptor)
- PALLD (palladin, cytoskeletal associated protein)
- VCL (vinculin)
- SULF2 (sulfatase 2)
- LOC112694756 (uncharaterized LOC112694756)
- EGR1 (early growth response 1)
- IFITM3 (interferon induced transmembrane protein 3)
- RPS24 (ribosomal protein S24)
- RASAL2 (RAS protein activator like 2)
- RALY (RALY heterogeneous nuclear ribonucleoprotein)
- MT2A (metallothionein 2A)
- CD44 (CD44 molecule (IN blood group))
- WNT2B (Wnt family member 2B)
- GNAS (GNAS complex locus)
- HERC4 (HECT and RLD domain containing E3 ubiquitin protein ligase 4)
- PITPNB (phosphatidylinositol transfer protein beta)
- ZSWIM6 (zinc finger SWIM-type containing 6)
- FOXP1 (forkhead box P1)
- MT1X (metallothionein 1X)
- ZC3HAV1 (zinc finger CCCH-type containing, antiviral 1)
- FSCN1 (fascin actin-bundling protein 1)
- AOPEP (aminopeptidase O (putative))
- SEMA4A (semaphorin 4A)
- TMSB4X (thymosin beta 4 X-linked)
- LMO7 (LIM domain 7)
- ARF1 (ARF GTPase 1)
- CAVIN1 (caveolae associated protein 1)
- CORO2A (coronin 2A)
- RABGAP1L (RAB GTPase activating protein 1 like)
- NDRG1 (N-myc downstream regulated 1)
- ACTG1 (actin gamma 1)
- RPS4X (ribosomal protein S4 X-linked)
- ACTN4 (actinin alpha 4)
- RAP1B (RAP1B, member of RAS oncogene family)
- FN1 (fibronectin 1)
- DPYD (dihydropyrimidine dehydrogenase)
- DUSP6 (dual specificity phosphatase 6)
- FBXO11 (F-box protein 11)
- SH3BGRL3 (SH3 domain binding glutamate rich protein like 3)
- RPL35A (ribosomal protein L35a)
- SLC45A4 (solute carrier family 45 member 4)
- HLA-B (major histocompatibility complex, class I, B)
- SAMD9 (sterile alpha motif domain containing 9)
- IQCJ-SCHIP1 (IQCJ-SCHIP1 readthrough)
- VDAC1 (voltage dependent anion channel 1)
- THBD (thrombomodulin)
- HELZ2 (helicase with zinc finger 2)
- CAV1 (caveolin 1)
- TJP1 (tight junction protein 1)
- RPLP0 (ribosomal protein lateral stalk subunit P0)
- RPL27A (ribosomal protein L27a)
- AGO2 (argonaute RISC catalytic component 2)
- RPLP1 (ribosomal protein lateral stalk subunit P1)
- EGFR (epidermal growth factor receptor)
- ZNFX1 (zinc finger NFX1-type containing 1)
- MEIS2 (Meis homeobox 2)
- DGKH (diacylglycerol kinase eta)
- LOC102724023 (glutamine amidotransferase class 1 domain containing 3B)
- PLSCR1 (phospholipid scramblase 1)
- S100A6 (S100 calcium binding protein A6)
- RAB7A (RAB7A, member RAS oncogene family)
- RPS20 (ribosomal protein S20)
- MECOM (MDS1 and EVI1 complex locus)
- CYSTM1 (cysteine rich transmembrane module containing 1)
- S100A4 (S100 calcium binding protein A4)
- CNTNAP3 (contactin associated protein family member 3)
- RPL34 (ribosomal protein L34)
- MARCKS (myristoylated alanine rich protein kinase C substrate)
- RPL36A (ribosomal protein L36a)
- CAPZB (capping actin protein of muscle Z-line subunit beta)
- RAB31 (RAB31, member RAS oncogene family)
- DKK1 (dickkopf Wnt signaling pathway inhibitor 1)
- RPS21 (ribosomal protein S21)
- IFITM1 (interferon induced transmembrane protein 1)
- S100A11 (S100 calcium binding protein A11)
- SCD (stearoyl-CoA desaturase)
- SETX (senataxin)
- CRK (CRK proto-oncogene, adaptor protein)
- PDE4D (phosphodiesterase 4D)
- STAU1 (staufen double-stranded RNA binding protein 1)
- HM13 (histocompatibility minor 13)
- SERPINB5 (serpin family B member 5)
- RRAS2 (RAS related 2)
- OXSR1 (oxidative stress responsive kinase 1)
- OGFR (opioid growth factor receptor)
- GM2A (ganglioside GM2 activator)
- RPL39 (ribosomal protein L39)
- PMAIP1 (phorbol-12-myristate-13-acetate-induced protein 1)
